MRFAP1L1
Homo sapiens, CM4AI KOLF21J CRISPRi Gene Perturbation Atlas, Harmonizome

Up-regulated genes (257):
A3GALT2, AAAS, AANAT, AASDH, ABCA12, ABCA9, ABCC2, ABCG4, ACSM1, ADAD1, ADAMDEC1, ADAMTS6, ADGB, ADRB1, AIPL1, AKAP11, AKR1C2, AKR1C8, AKR1E2, AKR7A3, ALG1L2, ALOX15B, ALOX5, AMD1, AMN,
ANO5, ARHGAP15, ARHGAP40, ARHGEF15, ARL5C, ARNT, ARPP21, ASIC3, ASTL, ATPAF1, AZGP1, BEST2, BHLHA9, BIRC3, BTG4, C10orf90, C17orf113, C1orf54, C1QTNF9B, C7orf57, C8orf48, CAPN11, CAPRIN2, CARD18, CARD6,
CARNS1, CCDC15, CCDC166, CCDC175, CCDC196, CD5, CD6, CD69, CDCP2, CDYL, CEACAM20, CFAP100, CFAP144, CFAP99, CFP, CHRNB3, CLEC18B, CLEC1B, CLIP4, CLTC, CNN1, COLEC10, CRYAA, CSF1R, CTBS,
CTSS, CYP2C8, CYSLTR1, DCLRE1C, DERL1, DKK4, DOK7, DRC7, DRD2, DRP2, DUSP3, ECM1, ENAM, EOGT, EOLA1, ERAS, ERICH2, ERVW-1, ESAM, ETV3L, EYA2, FADS6, FAM163A, FAM193B, FAM209B,
FLNC, FMNL3, FNDC9, GAL3ST2, GALNT5, GCM2, GGT5, GLRA3, GNAT3, GNRHR, GOLGA8T, GPR156, GPR4, GREM1, GSTT2B, GTSF1, GYS2, HBB, HBD, HLA-DQA2, HLF, IHH, IL17B, IL31RA, IL5,
INTS10, ITIH1, KCNA5, KCNE2, KCNK4, KCTD4, KIAA1755, KISS1, KPNA7, KRT222, KY, LBHD2, LCT, LGALS1, LNP1, LOC112694756, LOC124903233, LOX, LTB4R, LVRN, MAMDC4, MAPK14, MARCHF10, MARVELD3, MDFIC2,
MEIG1, MILR1, MMEL1, MMP12, MNX1, MORC3, MOV10L1, MRC1, MRPL53, NBPF11, NCR3, NDST4, NDUFB7, NFAM1, NKX6-1, NLRP14, NLRP8, NOTCH2NLC, NOTUM, NPY2R, NR1I3, NT5C1B, OCSTAMP, OPA3, OR1B1,
OR5A1, OR6B1, OTOF, PAGE4, PDF, PEBP4, PF4V1, PGM5, PIAS4, PIH1D2, PLAAT4, PLGLB2, PNMA6F, POU2AF1, PPP1R3G, PPP2R2C, PRH1, PRLR, PROK1, PRR22, PRSS22, PSG7, PSPC1, RAB9B, RD3,
RGS21, RILPL2, RSPH1, RSPO3, SARS1, SCIN, SEC14L3, SERPINB3, SFRP1, SGMS2, SIM1, SIRPB1, SKOR2, SLC22A8, SLC37A2, SLC45A2, SLC5A1, SLC6A12, SLC6A13, SLC6A4, SLFN12L, SMPDL3A, SPATA25, SPATA31G1, STRC,
STRIT1, SUPT6H, SYNE2, SYNE3, TAFA4, TAOK2, TBC1D8B, TBX10, TEX48, TF, TFAP4, THBD, THTPA, TMEM156, TMX4, TPPP, TRIM8, TRPM5, TTLL8, TYR, UQCRFS1, UROC1, VAT1L, WFDC9, ZAP70,
ZC3H12D, ZCCHC12, ZNF329, ZNF410, ZNF471, ZNF679, ZSCAN4
